Organism: Homo sapiens
Source: Harmonizome dataset Carcinogenome Chemical Perturbation Carcinogenicity Signatures
Set type: small molecule perturbation
Association: gene-small molecule perturbation associations by differential expression of gene following small molecule perturbation
Measurement: gene expression by L1000 assay

Increased expression (36):
- EML3 (EMAP like 3)
- CADM1 (cell adhesion molecule 1)
- RAB31 (RAB31, member RAS oncogene family)
- COMP (cartilage oligomeric matrix protein)
- ACBD3 (acyl-CoA binding domain containing 3)
- MLLT3 (MLLT3 super elongation complex subunit)
- HBB (hemoglobin subunit beta)
- PSMD10 (proteasome 26S subunit, non-ATPase 10)
- COL11A1 (collagen type XI alpha 1 chain)
- PPIP5K2 (diphosphoinositol pentakisphosphate kinase 2)
- SLC25A13 (solute carrier family 25 member 13)
- MTFR1 (mitochondrial fission regulator 1)
- RNF38 (ring finger protein 38)
- MORC3 (MORC family CW-type zinc finger 3)
- RAB11FIP2 (RAB11 family interacting protein 2)
- PTN (pleiotrophin)
- LUC7L2 (LUC7 like 2, pre-mRNA splicing factor)
- COPS7A (COP9 signalosome subunit 7A)
- INTS8 (integrator complex subunit 8)
- SECISBP2 (SECIS binding protein 2)
- BIRC2 (baculoviral IAP repeat containing 2)
- PLA2G12A (phospholipase A2 group XIIA)
- TAF5 (TATA-box binding protein associated factor 5)
- BTAF1 (B-TFIID TATA-box binding protein associated factor 1)
- SH3BP5 (SH3 domain binding protein 5)
- NOL9 (nucleolar protein 9)
- POLE2 (DNA polymerase epsilon 2, accessory subunit)
- TOPORS (TOP1 binding arginine/serine rich protein, E3 ubiquitin ligase)
- DHX57 (DExH-box helicase 57)
- SLC25A32 (solute carrier family 25 member 32)
- TOMM34 (translocase of outer mitochondrial membrane 34)
- RANBP2 (RAN binding protein 2)
- FMOD (fibromodulin)
- ST6GALNAC2 (ST6 N-acetylgalactosaminide alpha-2,6-sialyltransferase 2)
- TSTD2 (thiosulfate sulfurtransferase like domain containing 2)
- PARP12 (poly(ADP-ribose) polymerase family member 12)

Decreased expression (74):
- BID (BH3 interacting domain death agonist)
- CD58 (CD58 molecule)
- ETFB (electron transfer flavoprotein subunit beta)
- GRWD1 (glutamate rich WD repeat containing 1)
- NR2F6 (nuclear receptor subfamily 2 group F member 6)
- ENOPH1 (enolase-phosphatase 1)
- PFN1 (profilin 1)
- ITGAE (integrin subunit alpha E)
- SLC7A5 (solute carrier family 7 member 5)
- IARS2 (isoleucyl-tRNA synthetase 2, mitochondrial)
- DDIT4 (DNA damage inducible transcript 4)
- DNM1L (dynamin 1L)
- CHMP4B (charged multivesicular body protein 4B)
- ARFIP2 (ARF interacting protein 2)
- C1QBP (complement C1q binding protein)
- HSPB1 (heat shock protein family B (small) member 1)
- TKT (transketolase)
- MVP (major vault protein)
- SQSTM1 (sequestosome 1)
- GFUS (GDP-L-fucose synthase)
- TWF2 (twinfilin actin binding protein 2)
- TUBA4A (tubulin alpha 4a)
- PIH1D1 (PIH1 domain containing 1)
- POLD4 (DNA polymerase delta 4, accessory subunit)
- MPST (mercaptopyruvate sulfurtransferase)
- FPGS (folylpolyglutamate synthase)
- NPDC1 (neural proliferation, differentiation and control 1)
- NQO1 (NAD(P)H quinone dehydrogenase 1)
- SMARCD2 (SWI/SNF related BAF chromatin remodeling complex subunit D2)
- PLOD3 (procollagen-lysine,2-oxoglutarate 5-dioxygenase 3)
- PAFAH1B3 (platelet activating factor acetylhydrolase 1b catalytic subunit 3)
- PEAK1 (pseudopodium enriched atypical kinase 1)
- MT1X (metallothionein 1X)
- OCEL1 (occludin/ELL domain containing 1)
- PGLS (6-phosphogluconolactonase)
- STX10 (syntaxin 10)
- SLC35C1 (solute carrier family 35 member C1)
- GNAI2 (G protein subunit alpha i2)
- TMED1 (transmembrane p24 trafficking protein 1)
- PPP6R1 (protein phosphatase 6 regulatory subunit 1)
- EFNA3 (ephrin A3)
- MGAT4B (alpha-1,3-mannosyl-glycoprotein 4-beta-N-acetylglucosaminyltransferase B)
- HRAS (HRas proto-oncogene, GTPase)
- ADPRM (ADP-ribose/CDP-alcohol diphosphatase, manganese dependent)
- PRKCD (protein kinase C delta)
- SMG6 (SMG6 nonsense mediated mRNA decay factor)
- RHOG (ras homolog family member G)
- POLR2I (RNA polymerase II subunit I)
- MAP1S (microtubule associated protein 1S)
- CRK (CRK proto-oncogene, adaptor protein)
- DPP3 (dipeptidyl peptidase 3)
- ZNF219 (zinc finger protein 219)
- AP2S1 (adaptor related protein complex 2 subunit sigma 1)
- SLC25A10 (solute carrier family 25 member 10)
- LZTS3 (leucine zipper tumor suppressor family member 3)
- ECE1 (endothelin converting enzyme 1)
- ABTB2 (ankyrin repeat and BTB domain containing 2)
- COG4 (component of oligomeric golgi complex 4)
- BAK1 (BCL2 antagonist/killer 1)
- TIMP1 (TIMP metallopeptidase inhibitor 1)
- BICRA (BRD4 interacting chromatin remodeling complex associated protein)
- RPS6KB2 (ribosomal protein S6 kinase B2)
- RAC2 (Rac family small GTPase 2)
- MST1R (macrophage stimulating 1 receptor)
- PRB2 (proline rich protein BstNI subfamily 2)
- FOXJ1 (forkhead box J1)
- NFKBIA (NFKB inhibitor alpha)
- DOHH (deoxyhypusine hydroxylase)
- FRS2 (fibroblast growth factor receptor substrate 2)
- CSK (C-terminal Src kinase)
- BBC3 (BCL2 binding component 3)
- B3GNT3 (UDP-GlcNAc:betaGal beta-1,3-N-acetylglucosaminyltransferase 3)
- RAB8B (RAB8B, member RAS oncogene family)
- CYP4F12 (cytochrome P450 family 4 subfamily F member 12)

Set: CRCGN016_MCF10A.TP53.M_24H:N11
urethane 35.1 um perturbation at 24 h in MCF10A.TP53.M (Carcinogenome)
